Set: CPC012 PC3 6H-1483-0018-10.0
Species: Homo sapiens
Database: Enrichr library LINCS L1000 Chem Pert
Set type: genes differentially expressed after treatment with a drug or compound
Resource: https://clue.io/

Up-regulated or higher (72):
ABCA5, ABCA6, ADCYAP1, ADH5, ADRA1A, ALDH3A1, ANGPT2, APOBR, APOE, AQP1, ARID4B, ASIC2, ATP1A1, ATXN7L1, AURKA, BSPRY, CARMIL1, CD40, CEP83, CFH, CHKB, CLDN7, CORIN, CORO1A, CRYGA,
CRYGC, DCUN1D4, DDX19A, DICER1, DPM2, DSC3, DSG2, DYNC1LI2, EGFR, EHD1, EMC7, EPS8, ESR1, FN1, FOXC2, HLF, HLTF, HOMER2, HSP90B1, IGHM, IL16, INVS, ITGB3, MELK, NALF2,
NOS3, NPBWR2, NR0B1, NR2F6, PHGDH, PHKB, PMP22, PMPCA, PNLIPRP2, PPIL2, PTK2B, RAB5A, RARB, RNF34, SGF29, SMC1A, ST3GAL6, TBXA2R, TIPARP, TMEM258, VAV3, ZNF586

Down-regulated or lower (39):
- API5 (apoptosis inhibitor 5)
- APMAP (adipocyte plasma membrane associated protein)
- ASAP2 (ArfGAP with SH3 domain, ankyrin repeat and PH domain 2)
- BRD3OS (BRD3 opposite strand)
- CCNC (cyclin C)
- CDC14B (cell division cycle 14B)
- CHML (CHM like Rab escort protein)
- CLEC7A (C-type lectin domain containing 7A)
- CLOCK (clock circadian regulator)
- DTX2 (deltex E3 ubiquitin ligase 2)
- GMNN (geminin DNA replication inhibitor)
- ID3 (inhibitor of DNA binding 3)
- ID4 (inhibitor of DNA binding 4)
- IFNA14 (interferon alpha 14)
- IMPDH1 (inosine monophosphate dehydrogenase 1)
- ITGA5 (integrin subunit alpha 5)
- ITIH4 (inter-alpha-trypsin inhibitor heavy chain 4)
- KNG1 (kininogen 1)
- LMO4 (LIM domain only 4)
- LPCAT4 (lysophosphatidylcholine acyltransferase 4)
- LSM14A (LSM14A mRNA processing body assembly factor)
- MAMLD1 (mastermind like domain containing 1)
- MARS1 (methionyl-tRNA synthetase 1)
- NOS2 (nitric oxide synthase 2)
- NPAS2 (neuronal PAS domain protein 2)
- NPM1 (nucleophosmin 1)
- NRIP2 (nuclear receptor interacting protein 2)
- NRIP3 (nuclear receptor interacting protein 3)
- PAGR1 (PAXIP1 associated glutamate rich protein 1)
- PLSCR2 (phospholipid scramblase 2)
- PPP2R5D (protein phosphatase 2 regulatory subunit B'delta)
- PRX (periaxin)
- RPA1 (replication protein A1)
- RREB1 (ras responsive element binding protein 1)
- SLC29A1 (solute carrier family 29 member 1 (Augustine blood group))
- TAF6 (TATA-box binding protein associated factor 6)
- TEAD3 (TEA domain transcription factor 3)
- TFEB (transcription factor EB)
- TMCO1 (transmembrane and coiled-coil domains 1)
